Gene list: BRD-K20733942
Species: Homo sapiens
Database: Harmonizome dataset LINCS L1000 CMAP Chemical Perturbation Consensus Signatures
Set type: small molecule perturbation
Association: gene-small molecule associations by differential expression of gene following small molecule perturbation
Measurement: gene expression by L1000 assay

Increased expression (224):
ALDH9A1, TMBIM6, MICALL2, MYO9A, ATP1B2, MAGT1, TMEM255A, SFI1, LGALS9, TMEM51, HAGH, RHPN1-AS1, SH3BGRL, ADAT1, KPNA6, SLC16A10, TAX1BP1, ARVCF, SIGLEC1, LGMN, RANBP10, IPO13, INPP5K, ACO1, UBE2O,
ST13, SLC6A8, B4GALT3, XPNPEP3, TRIM38, KIRREL1, TCN2, PIAS1, ASIC3, SNTB2, MSRA, MANBA, ATP6V0C, KCTD13, CALCOCO2, USP9X, NEU3, CRAT, TRMT2B, SMAD5-AS1, AHSA1, PTK2B, EIF2AK2, MUC3A, FICD,
TST, BCO1, DHTKD1, USP29, ELMO2, PHKA1, NARF, BSDC1, TK1, XKR8, RSPH14, DEGS1, NUP214, LY9, CABIN1, PADI2, PLEKHA1, WAS, HPCAL1, PAFAH2, SCPEP1, PYHIN1, LUZP4, CWH43, FLRT1,
FKBP4, COPA, CRYGA, ACTL8, GAL, PLD1, POLR2A, RNF40, PPARD, RNASE3, RNASE2, NEK2, MCHR1, TEX2, CCDC28A, DENND2D, DPEP2, ATP6V1E1, NAIP, RNASEL, MLF2, SEMA6D, PIK3IP1, PLP2, DSCR4,
SEC14L1P1, GSDMB, TBC1D15, CPM, TULP3, RNF186, DPF1, TSPYL2, CTSA, PEX11A, INPP5J, USP36, KRT32, TXN2, TREML2, RFWD3, CETP, CCDC71, CS, DLG3, CRHR1, TTC21B, TERF2IP, ACAD10, GGTLC1,
GLCE, CYB5R3, IPPK, OR10J1, UBE2L3, GFOD2, AMPD3, IL2RG, NPTX2, SEMA3E, MICAL1, MAPK1, RETREG1, ACADVL, ARID5A, PPIL2, TEX15, RGS16, MAGEB2, SDHAP1, MMP20, OAZ2, NTNG1, TNFRSF11A, ANGPTL4,
SNX29, UNG, CRYAA, ZNF573, ZER1, DAB2, MC2R, PROZ, FGF2, GGT1, CD6, M6PR, LARP4, TMEM120B, ARNT2, FAM120C, CRYBB1, OAT, SLC2A4, CADM4, ZSWIM8, ADAMTS12, H2AC25, DENND4C, MOGAT2,
ZNF671, OTUB1, CWC25, PRR13, CPEB1, MTARC2, SLC25A1, APOE, PGLYRP1, ZNF394, CHMP1A, SIGLEC7, ADORA3, CLCNKB, KREMEN2, TCIRG1, NAGK, CITED1, DGKG, CACNA1I, ANKRD11, GAL3ST1, PLEKHB2, FCGBP, ATP4A,
TSPAN13, NSUN5P1, WDR26, TRIM2, MICAL3, TP53AIP1, CDON, TOP3B, KCNN3, CD44, BTN2A2, BRME1, RNF122, SACM1L, TCF7, LITAF, MARS1, STAB2, GCC1, LRRFIP1, BLCAP, CADPS2, MATCAP2, FGD6

Decreased expression (202):
SERTAD3, UGP2, UNC45A, ZPR1, SCCPDH, TBL1XR1, ATIC, SEM1, AIMP2, SLC41A3, KRT16, EIF2B2, UBL4A, SMAD7, SERPINA10, F7, CCDC90B, HOXC13, GPX2, CCT4, VGLL3, RPL7, NNMT, MBOAT2, CACNA1S,
DSC2, ID1, NARS2, BICC1, TXNL1, WSB2, TTC27, IL21, SMYD2, PRELID3A, FAM216A, LRRC32, DDX54, TBL1Y, RPS27L, COL5A1, FBL, KCNA5, CENPB, ITPA, LMCD1, DMAC2, CAVIN3, APOBEC3A, KYAT3,
SLC66A2, ENC1, TLK1, KCNK15, TNFRSF14, OR10H1, USP20, METTL5, AZI2, PTGIS, SPATS2L, FASTKD2, SET, MARCKS, PFDN4, TBC1D2, HTRA2, IQSEC3, DNASE1L1, RFXANK, DOK4, TMEM126B, PNO1, LRRC20, CEACAM5,
GPN2, BICRAL, SLC16A5, SNRPD2, CTNNA3, SLC20A1, NHP2, STRN3, STK17B, KHDRBS2, CDS2, MRPL11, THOC7, SLC25A15, SYNPO2L, SEH1L, WDR43, ITGBL1, ADH5, APOA1, GAB2, SNUPN, DSG3, VTN, RWDD3,
RPL26, GAMT, TECPR2, ZNF135, TNNT3, GEMIN6, POFUT1, SFN, ETFA, SPRR1A, GFRA1, PRKRA, ESD, LXN, AHNAK2, STK24, SPRR2B, MPIG6B, EED, GPR35, TBC1D16, TRIP6, TCF7L2, FAT4, PRMT1,
AOPEP, WNT2B, PRB3, NDST2, C4BPB, CCNG1, MTIF2, ABCA11P, VCAN, OLFML2B, KRT6A, NACC2, BAG2, SP140, TIMM8B, ATP10A, CTBP1, ALG5, PLXNC1, TRIM29, DVL1, KCMF1, OPA3, SOCS7, BRD3,
NUAK1, MUC5B, AVEN, DACT1, LARS2, EBAG9, SPRR1B, PKP4, IL26, PAAF1, GEMIN2, CPS1, RPH3A, ZNF33B, SMAD6, STX11, TBX2, PCDHB6, GRSF1, ACVR2A, BPIFA1, F9, ANKRD26, GTF2IRD1, FBXL4,
PDE1A, CCN4, KRT6B, ZNHIT6, BAAT, RDH14, PPA1, RNLS, KRT7, DAZAP1, TM4SF1, SLC9D1, VRK2, IL4, EEF1E1, MTMR2, TIMCC, PCDHB13, SERPINA1, HCG9, B4GALT7, KPNB1, SLPI, DYNC1LI1, FGL1,
COPS8, TSKU
